Set: DYRK1A knockdown 96h A375
Species: Homo sapiens
Database: Enrichr library L1000 Kinase and GPCR Perturbations
Set type: genes differentially expressed after knockdown, knockout, mutation or overexpression of the named gene
Resource: https://clue.io/

Up-regulated or higher (300):
ERBIN, PCNX2, METAP2, RPS23, LOC100127886, GCKR, TRIM26, LRRC37BP1, AGXT, SPTAN1, RAB40AL, IQCK, NFKBIE, PLCH1, HARS1, KRT37, TMEM156, URB1, PIK3R3, UBR2, ID2B, RBMXL2, PXN, PLEKHG3, OR7E24,
POLR2A, PFKFB2, IFT22, RPL9, MAMLD1, MARK2, MRPL19, TAS2R8, C5AR2, SPTLC3, ANKRD26, ZFP2, CASR, CPN2, TIPARP, UBC, SOX4, TLL2, ACTG1, SBNO1, CTAGE11P, BAZ2A, SPAM1, LOC647070, FKBP6,
ADCY1, HSD17B10, PIK3CD, EXO5, PEX5L, CELA2A, CDKL2, LINC01565, LOC646934, BAIAP2L2, TREML2, DLC1, CCT6A, RGS12, TEX41, TAX1BP1, IL21, RGP1, ZNF484, APOF, ARHGEF26, TPT1, GNAS, RARS2, PPP2CB,
CCR4, CR1, ATG2B, RUNX2, AMOT, IGF1R, ZC2HC1C, ANKMY1, ADAM30, TPP1, ALX3, C1orf35, GPX5, RBPJL, SP2, PPIA, OR7E19P, TMLHE, TJAP1, DBT, VPS53, SOX30, ONECUT1, SDS, DNAAF8,
RBM34, DNAJC4, H4C13, USP53, SLC25A4, KLKB1, NKIRAS2, AP5Z1, FLJ42627, GAGE1, RHOV, OR7C1, PACC1, CLCN5, ZNF362, LRPAP1, POLR2J4, TP53AIP1, NENF, MCF2, TMOD2, NRG2, RABGAP1, HTR1A, HNRNPU,
BCL2L10, SLCO1A2, SOX3, CNPPD1, ADRB1, NAT2, PIWIL1, ZER1, ARMC9, AKAP9, RPS4X, FMNL1, IRGC, NUDC, PEX16, RGS6, DCAKD, DBH, GLUD2, ZNF695, ITGB1, CHRNA3, EEF1A1, NBR2, MTRF1L,
PHOX2B, PARD6A, MERTK, CAMK2A, UBXN1, USP22, IFT38, HS3ST1, MYOM1, PRSS23, TAOK3, WSCD2, EBNA1BP2, CHRNB4, HUWE1, FOXN3-AS2, CFAP70, GAPDH, GOLGB1, PAK5, CYTH3, LUZP2, PCDHB3, NPHP1, ADGRV1,
GYS2, DDIT4, KLHL29, KIAA0319, RNF185, SYT12, BMP8A, GRIN2C, ANGPTL3, SMIM14, PIWIL2, PBXIP1, SLC35F5, PGAM1, KDM6B, PPFIBP1, KDM8, IFNA6, PPP2R2D, CEP104, CLTC, LINC03124, LINC00588, LINC00474, LPAL2,
PHF3, FLJ13224, SENP5, AKR1D1, TBX19, ADGRB3, MUL1, THPO, SLC25A30, TNNI3K, UNC93A, RPL37, PLOD3, LOC440792, RNF32, RNF40, IRGQ, RIN3, MOCS1, TECPR2, RRH, ZC3HAV1, BTNL2, GRIA3, RAB3GAP2,
EFR3B, VPS41, FAT1, CRISP1, S100A13, FAM66D, SMG6, EXOC7, SRF, FCN2, RFX3, PSEN2, CFHR4, HS3ST3B1, KCNV1, TBKBP1, MAGEB3, ACOT11, CIRBP, CYP3A7, CTSL, PRKN, VWA7, ABCC9, FGF20,
AFM, CEND1, CT62, LOC100294145, PHOX2A, MEAK7, CYP2C8, LOC100272228, TNKS, KIF25-AS1, CPEB3, LOC100130331, PPP4R2, ADAMTSL2, FLJ11710, DOP1A, PTDSS2, GARNL3, HERC2P3, NEURL1, KCND3, ADRA1A, FUT9, RHO, ADCY10,
RORB, KNL1, C22orf31, MAGIX, VRTN, IARS2, LOC100131298, NUDT18, VPS33A, RPL27, HHAT, CYP2E1, FSCN3, SPINT3, LCOR, CNNM1, TNR, VPS45, FAM186A, TSC22D2, PLXNA1, RTCA, AFF2, ARHGAP1, ADAM22

Down-regulated or lower (300):
TTLL12, DAZAP2, C13ORF41, FBXW10B, MYCBP, OR2B2, ZFTRAF1, IL12RB1, PTGDR2, RPL7A, DSCC1, METTL5, ACE, FASLG, RPL15, ZNF16, ABCB8, CDHR1, SSTR2, OR2S2, SDF2, OR12D3, ETV2, NOVA2, AANAT,
ABO, HR44, FAAP24, GMEB2, HSPB1, ZSWIM8, FGF22, TRIM3, ZNF273, CT55, BTF3P11, HCN4, UBA52, DRD3, NPFFR1, TRIM62, CHTOP, SLC39A2, FDPS, SNU13, ANO2, NRL, MYCNOS, RHCE, PDE6B,
AQP7, TLL1, KCNB2, PIAS1, HGH1, WRN, PRKG1, RAVER2, MUC3A, RPL13, RPS24, MAGEC2, PAX3, KCNJ14, CHD2, VIPR2, MAP3K20, LSS, HTR4, TMEM11, NDUFA2, MSH4, RPL5, NAA11, GTF2A2,
HNRNPA3P1, GPR37L1, BUB1, ESR1, ASAP3, MSN, ZNF550, KIAA0586, ARR3, GLRX, ALPI, ZNF34, WAPL, H3C12, USH2A, GUCA1B, BRSK2, NEUROD6, TCF3, XPNPEP2, ZNF221, SLC37A4, ALOXE3, CUTC, MOSPD2,
ADAMTSL4, GPR107, MC5R, FOXD3, DGKQ, CNR2, RPL8, PRY, MAPKAPK5-AS1, NCKIPSD, OPRM1, CYRIB, ADAMTS6, PRRG2, NUP54, SLC4A1AP, ICOSLG, DAPK2, TOP3A, RPS16, ZSWIM1, ERG28, MFAP4, SLC5A1, C6orf15,
ANAPC10, HPS6, SFI1, SLC22A13, UCP3, PPIAL4A, FAABTP, CATSPERG, PMS1, GRIK3, NR5A1, PCDHGA1, ZNF254, RPL13A, ZNF79, CHRNA4, DELEC1, RPS3A, TAAR3P, NOX3, PYCR3, PIN1P1, ZC3H7B, ZSCAN12, PMCH,
BMP6, FOXN1, TREX1, SLC2A4, PAX7, ACOT9, CLDN14, TRPC4, RPL32, CHRM4, FSTL4, H2BC15, PPFIA4, RAD51B, SCARA3, KCNAB3, CDYL, LBX1, CDON, XRCC3, OCM2, PCID2, LIG3, KIAA0408, TMEM209,
NCAPH2, CDKAL1, GABRR2, SLC9A3, CPSF1, CRHR2, GRTP1, GIT1, THSD4, RPL23, ZDHHC3, KRTAP9-9, NPAP1, UCHL5, SNHG3, TBC1D29P, SCAND2P, ART1, EFNA2, RPL12, VAC14, SHOX2, HEMK1, PPP3CC, AMACR,
CDC20, FOLR3, PPBPP2, PKLR, CADM3, GPAA1, DCC, ZCCHC4, CSTF1, GRIN2B, ELP6, RPS14, CEACAM3, ACTR1B, TYMP, CHAT, SCRIB, DCAF17, RGR, MIEF1, B4GALNT1, SLC35F6, RBMY2FP, CAD, MRPL12,
OR3A2, GCAT, EFL1, TRMT9B, VENTXP1, ZNF586, GRM2, LOC100506469, WDHD1, STRN, ZNF623, CASZ1, MMP20, DTX2P1-UPK3BP1-PMS2P11, IL1RAPL2, KIAA0509, NOCT, GLRA1, ZIC4, RHPN1-AS1, RNF17, ATG10, MAML3, LRRC14, CEP250,
CDK2, GOSR2, PIGL, TACR1, SAV1, PAK6, OR2W1, ZXDB, CACNG5, DBF4B, ALDOC, KLF12, BPY2, NOL12, PREB, GABRG3, RPL35A, NAALADL1, LOC100131825, MS4A2, CCIN, PCDH11X, TNXB, PVT1, RPS6,
EXOC6B, POLDIP3, CD160, APOL5, USP29, NPY2R, TIAM2, PUF60, SRSF3, IMPG2, OLAH, FSHR, RRP7A, SLCO5A1, NEUROG3, MAPK4, PADI4, ZNF154, RPL19, SLCO3A1, FOXL1, EXOSC7, RLBP1, RAD21L1, NXPH4
